Gene set: OGT small molecule inhibition human GSE44624 sample 1836
Species: Homo sapiens
Database: Enrichr library Gene Perturbations from GEO
Study: GSE44624
Set type: genes differentially expressed after knockdown, knockout, mutation or overexpression of the named gene
Resource: http://www.ncbi.nlm.nih.gov/geo/

Up-regulated or higher (308):
AARS1, ACADVL, ACAT1, ACKR3, ADM2, AIMP2, AK3, ALDH3A2, ALDH9A1, ALKBH5, ANAPC13, ANXA5, ARHGEF2, ARL6IP5, ASNS, ATF4, ATF5, ATIC, ATP5F1EP2, ATP5PO, ATP6AP1, ATP6AP2, BAMBI, BEX2, BNIP3,
BSCL2, BTBD2, BTG1, C12orf57, C1orf53, CALM3, CAMK2N1, CAMLG, CAPN5, CBS, CBX4, CCNI, CDK19, CEBPB, CEBPG, CHLSN, CHURC1, CIB1, CIRBP, CLCN7, CNDP2, COBLL1, COMMD6, COPA, COPB1,
COQ5, COX4I1, COX5B, COX7A2, COX7C, COX8A, COXFA4, CTDSP2, CTNNA1, CWC15, DAD1, DANCR, DAP3, DARS1, DAZAP2, DBNDD1, DDC, DDIT3, DDIT4, DECR1, DNASE2, ECHDC2, ECHS1, EEF1A2, EEF2,
EIF1, EIF2A, EIF3E, EIF3F, EIF3G, EIF3H, EIF3L, EIF4A2, EIF4B, EMC3, EMD, EPB41L4A-AS1, EPRS1, ERP29, ESYT1, ETFA, FOXA1, FTH1, FTL, GAGE12G, GAGE2B, GAGE4, GAGE5, GARS1, GDF15,
GHITM, GLG1, GNL3, GNPDA1, GNS, GOT1, GPT2, GPX4, GTF2E2, GTPBP6, H2AC25, H2BC21, H4C8, HDDC2, HINT1, HINT2, HSPA9, IDH1, IMPDH2, JUND, KLHL42, KRTCAP2, LASP1, LMO4, LONP1,
LRP10, MAL2, MAOA, MAPK6, MARS1, MAT2A, MGST1, MGST3, MKNK2, MOCOS, MSRB2, MT1A, MT1F, MT1G, MT1X, MT2A, MTHFD2, MXD4, MYH10, MYL12B, MYL6, NARS1, NBDY, NCAM2, NDUFA1,
NDUFA11, NDUFA12, NDUFA3, NDUFB8, NENF, NOP53, NPC2, NQO1, NUDT2, NUPR1, ODC1, OGA, OSBP, OST4, P4HB, PACSIN2, PARP4, PCCB, PCID2, PCK2, PGD, PHGDH, PHPT1, PIK3R2, PNPLA7,
POLR1D, PPP1R11, PPP2R2A, PRAC1, PRDX5, PRDX6, PRKD1, PRNP, PRUNE2, PSAP, PSAT1, PSMB1, RAB17, RAB5B, RCC2, RCN1, REXO2, RING1, RPL11, RPL12, RPL13A, RPL13AP3, RPL13AP6, RPL15, RPL18,
RPL22, RPL24, RPL35A, RPL38, RPL39, RPL5, RPL7A, RPLP2, RPP21, RPS11, RPS12, RPS14, RPS16, RPS17, RPS18, RPS19, RPS25, RPS27, RPS27A, RPS27L, RPS4X, RPS5, RPS9, RPSAP9, RRAGA,
RSL24D1, RUSF1, S100P, SARS1, SAT1, SC5D, SDSL, SEC11C, SEC61A1, SEC61G, SEL1L3, SELENBP1, SEM1, SEMA6A, SEPHS2, SERF2, SERPINB6, SH3GLB2, SHMT2, SIAH1, SLC25A6, SLC38A2, SLC3A2, SLC44A1, SLC75A1,
SLC7A1, SLC7A11, SLC9D1, SMIM14, SMIM26, SNHG32, SNHG8, SOD1, SPATA20, SPCS1, SPIRE1, SPPL2A, SQSTM1, SRSF5, STC2, STEAP2, STT3A, TARS1, TAX1BP1, TCEAL4, TMBIM4, TMBIM6, TMED10P1, TMEM179B, TMEM205,
TMEM238, TMEM256, TMEM258, TMEM59, TMEM87A, TOMM7, TP53INP1, TRAM1, TRIB3, TRPM4, TST, TUG1, TXN, TXNIP, TXNRD1, UBXN1, UNC50, UQCC5, UQCRQ, USO1, USP3, VPS37C, WARS1, WBP2, WDR18,
WDR6, WDR83OS, XBP1, YARS1, ZFAND5, ZNF358, ZNF419, ZNF674

Down-regulated or lower (292):
ELOC H3-3A ANP32B RAB5IF DCTPP1 MSH6 CMC2 NOL7 PARP1 SS18L2 RRM1 UQCC2 HSP90AA1 CYC1 GGCT TCP1 TMA7 PRICKLE4 LRRC74BNL GOT2 STRA13 PAICS DDX39A ZNF14 GTF3A
ELOVL5 TMPRSS2 MCM4 PNP FLJ43681 RPS2 MDH2 TIMM21 TUBA4A EBP PFN1 TK1 TOMM40 PSMA6 NFKBIA SNAR-A1 RPL27A IL18 RFC4 NDUFV2 TPI1 HSPB1 FN3KRP NFIX MRPL18
HNRNPAB RN7SL1 MRPL50 OAZ1 UBE2C CKB MARCKSL1 HNRNPA1P33 C1QBP AIDA NDUFS3 NDUFS8 HES4 SNRPF CHCHD2 RPL23 RPS15 DNAJA1 RPSA CCND3 VDAC3 SORD FEN1 DNMT1 KIF22
GGA1 ACTB SLBP UBE2T RPL13AP20 MDC1 DNAJC9 UQCRFS1 NCAPG LDHA IMP3 SYNCRIP DHCR24 MRPS17 HMMR GSPT1 PIGY DEK NOP56 SRSF9 CKS2 ATAD2 YBX3 ERAP2 FARSB
SRSF2 RPS24 CCDC86 DEGS1 CCNB2 SPC24 FDFT1 SCOC MIF EIF4A1 TUBB PDCD7 NDUFB10 RAMP2-AS1 C11ORF48 RPS10 GTPBP4 C19orf48P CCNA2 CDC20 GAGE12C PEBP1 VDAC1 KPNB1 DBI
RAB8A STIP1 AKR1D1 TOMM6 DKC1 CKS1B ITPK1-AS1 RPL13AP5 RPL35 PTTG1 RANBP1 PPA1 POTEF TUBA1A NKX3-1 SNHG1 MAP2K1 ATP5F1C BZW2 GAPDH TUBG1 DCXR PCNA EXOSC9 GDI2
SURF6 ORC6 ZNF430 EIF4A3 GINS2 RPL19 NUSAP1 LSM4 PGAM4 PLPP1 MRPS28 PTBP1 RPS28 BRIX1 CDK1 RAN POLE3 MELK UBC TFRC HSPH1 LSM2 H2AX PSMA5 DDT
FASN SCD RPL29 LOC100128288 MAPRE1 CENPN BMS1P1 NOL11 RACK1 LRRC26 GLRX5 FKTN LILRB3 TOP2A CCT2 PDE4C LOC729603 COX5A EEF1G HNRNPM TUBA1B H2AZ1 RHOA TRA2B SLC25A5
MRPL32 ROCK2 SLIRP BCYRN1 MPC2 FBL PSMG1 ZNF876P SNRPG NUP93 PRC1 UQCRHL NUDC NUCLEOLIN NAA20 CCT6A ANAPC5 TYMS MRPL17 CDKN3 HSPA1B RPA2 EXOSC3 TAF15 SF3B4
RNU6-1 UBA52 RRP7BP SACK1D TRIP13 SNHG9 ENO1 STK39 EID2B GEMIN4 SNRPA1 CCR6 ATP5F1B PDXP PPT1 CEP19 HNRNPD GCN1 DHRS7 RAD51AP1 HSPA8 TUBB4B TOMM5 TUBA1C HSP90AB1
CDC37 MCM3 DYNLL1 YWHAH GNL2 TMEM97 CCT3 CCND1 TIMM23 PTTG3P PSMA3 NAXE H4C3 CDC45 CSE1L EIF3I RPLP1 XPNPEP3 GJC1 ANXA2P2 LDLR MCM6 UBB ACTL6A CDCA5
DEXI RPL27 PTGES3 MRPL41 LDHB XTBD1 DHX15 PGAM1 SRSF1 PCLAF MRPL36 SIVA1 ZMAT3 PA2G4 MCM7 AP1S1 CCT8
